# BRD-K51781482_IKK-3 Inhibitor IX_SW620_6.0_h_6.0_um

Organism: Homo sapiens
Source: Harmonizome dataset LINCS L1000 CMAP Signatures of Differentially Expressed Genes for Small Molecules
Set type: small molecule perturbation
Association: gene-small molecule associations by differential expression of gene following small molecule perturbation
Measurement: gene expression by L1000 assay

Increased expression (56):
1060P11.3 ALDH3A2 AMIGO2 BPHL CA2 CALR CAMSAP2 CAST CD58 CHAC1 CHN1 CSTA CXADR CYCS DCLK1 DLD DLK1 DNAJA3 DST ENO1 F11R FSCN1 G3BP1 GRB7 GUCY1A1
HSP90AB1 IL17RB JAG1 KLF11 KRT17 KRT6A KRT7 KRT81 KYNU LMO3 MTSS1 MYBPC1 NTRK2 OLFM1 PDE4B PIK3CA PKM PODXL PRKAR2B PSD3 PTN RAPGEF4 RUNX1T1 SDC1 SERPINB5
SERPINB9 SIK1 TRIM2 TUBB2A VNN1 YWHAE

Decreased expression (40):
- AGR2 (anterior gradient 2, protein disulphide isomerase family member)
- AGT (angiotensinogen)
- ALDH1A3 (aldehyde dehydrogenase 1 family member A3)
- AMFR (autocrine motility factor receptor)
- ASMTL (acetylserotonin O-methyltransferase like)
- AXIN1 (axin 1)
- BEX1 (brain expressed X-linked 1)
- CD99 (CD99 molecule (Xg blood group))
- CES1 (carboxylesterase 1)
- CXCL1 (C-X-C motif chemokine ligand 1)
- CYP1B1 (cytochrome P450 family 1 subfamily B member 1)
- CYTL1 (cytokine like 1)
- DCXR (dicarbonyl and L-xylulose reductase)
- DDHD2 (DDHD domain containing 2)
- DDX3Y (DEAD-box helicase 3 Y-linked)
- EIF1AY (eukaryotic translation initiation factor 1A Y-linked)
- FKBP1B (FKBP prolyl isomerase 1B)
- FZD2 (frizzled class receptor 2)
- GPX3 (glutathione peroxidase 3)
- HERPUD1 (homocysteine inducible ER protein with ubiquitin like domain 1)
- IGFBP2 (insulin like growth factor binding protein 2)
- IL1R2 (interleukin 1 receptor type 2)
- INHBA (inhibin subunit beta A)
- KDM5D (lysine demethylase 5D)
- KLK11 (kallikrein related peptidase 11)
- LAMP5 (lysosome associated membrane protein 5)
- LTBP3 (latent transforming growth factor beta binding protein 3)
- MXRA7 (matrix remodeling associated 7)
- MYB (MYB proto-oncogene, transcription factor)
- NEFH (neurofilament heavy chain)
- NKG7 (natural killer cell granule protein 7)
- NME4 (NME/NM23 nucleoside diphosphate kinase 4)
- OLFM4 (olfactomedin 4)
- PAAF1 (proteasomal ATPase associated factor 1)
- PENK (proenkephalin)
- RELN (reelin)
- SIDT2 (SID1 transmembrane family member 2)
- SLC46A3 (solute carrier family 46 member 3)
- TBL1X (transducin beta like 1 X-linked)
- ZNF586 (zinc finger protein 586)
